# CAY10683

Organism: Homo sapiens
Source: Enrichr library Proteomics Drug Atlas 2023
Set type: proteins whose abundance changes after treatment with a compound
Resource: https://www.nature.com/articles/s41587-022-01539-0

Up-regulated or higher (144):
- UHMK1 (U2AF homology motif kinase 1)
- B4GALNT1 (beta-1,4-N-acetyl-galactosaminyltransferase 1)
- LENG9 (leukocyte receptor cluster member 9)
- DNAH5 (dynein axonemal heavy chain 5)
- ARL4D (ARF like GTPase 4D)
- FAM161A (FAM161 centrosomal protein A)
- CTDSPL (CTD small phosphatase like)
- GALNT13 (polypeptide N-acetylgalactosaminyltransferase 13)
- ZNF408 (zinc finger protein 408)
- GTF2IRD1 (GTF2I repeat domain containing 1)
- TNFRSF21 (TNF receptor superfamily member 21)
- ADCY10 (adenylate cyclase 10)
- VSIR (V-set immunoregulatory receptor)
- DNPEP (aspartyl aminopeptidase)
- CCDC170 (coiled-coil domain containing 170)
- SGSH (N-sulfoglucosamine sulfohydrolase)
- KIAA0930 (KIAA0930)
- MTG1 (mitochondrial ribosome associated GTPase 1)
- PHC1 (polyhomeotic homolog 1)
- MYH6 (myosin heavy chain 6)
- MEST (mesoderm specific transcript)
- DESI2 (desumoylating isopeptidase 2)
- ZNF236 (zinc finger protein 236)
- ZDHHC8 (zDHHC palmitoyltransferase 8)
- CNTLN (centlein)
- PCBP4 (poly(rC) binding protein 4)
- FAM86B2 (family with sequence similarity 86 member B2)
- PCSK5 (proprotein convertase subtilisin/kexin type 5)
- ZNF776 (zinc finger protein 776)
- DNAH12 (dynein axonemal heavy chain 12)
- PUM1 (pumilio RNA binding family member 1)
- DEDD (death effector domain containing)
- RAD54L (RAD54 like)
- MIPOL1 (mirror-image polydactyly 1)
- TSPAN9 (tetraspanin 9)
- KMT2B (lysine methyltransferase 2B)
- DNAH6 (dynein axonemal heavy chain 6)
- RPUSD1 (RNA pseudouridine synthase domain containing 1)
- GRAMD1A (GRAM domain containing 1A)
- MFAP3 (microfibril associated protein 3)
- RHOD (ras homolog family member D)
- SGCE (sarcoglycan epsilon)
- ERVMER34-1 (endogenous retrovirus group MER34 member 1, envelope)
- DIXDC1 (DIX domain containing 1)
- RNF167 (ring finger protein 167)
- RFNG (RFNG O-fucosylpeptide 3-beta-N-acetylglucosaminyltransferase)
- MVK (mevalonate kinase)
- ALG3 (ALG3 alpha-1,3- mannosyltransferase)
- TMEM63C (transmembrane protein 63C)
- HGH1 (HGH1 cochaperone)
- SHROOM3 (shroom family member 3)
- PRPF38A (pre-mRNA processing factor 38A)
- UVRAG (UV radiation resistance associated)
- SETD5 (SET domain containing 5)
- ZNF564 (zinc finger protein 564)
- PRDM15 (PR/SET domain 15)
- LPIN1 (lipin 1)
- ST3GAL6 (ST3 beta-galactoside alpha-2,3-sialyltransferase 6)
- RPGR (retinitis pigmentosa GTPase regulator)
- NFATC3 (nuclear factor of activated T cells 3)
- HMGCR (3-hydroxy-3-methylglutaryl-CoA reductase)
- FOXO1 (forkhead box O1)
- FAM133A (family with sequence similarity 133 member A)
- BRD10 (bromodomain containing 10)
- WSB1 (WD repeat and SOCS box containing 1)
- MRPL44 (mitochondrial ribosomal protein L44)
- ULK1 (unc-51 like autophagy activating kinase 1)
- PSRC1 (proline and serine rich coiled-coil 1)
- FMNL1 (formin like 1)
- TRAK2 (trafficking kinesin protein 2)
- CRTC3 (CREB regulated transcription coactivator 3)
- CTTNBP2 (cortactin binding protein 2)
- GPN2 (GPN-loop GTPase 2)
- SPEG (striated muscle enriched protein kinase)
- SLC41A3 (solute carrier family 41 member 3)
- SLC2A4RG (SLC2A4 regulator)
- IER5 (immediate early response 5)
- GMCL2 (germ cell-less 2, spermatogenesis associated)
- ZNF106 (zinc finger protein 106)
- PIP (prolactin induced protein)
- ROGDI (rogdi atypical leucine zipper)
- LRFN3 (leucine rich repeat and fibronectin type III domain containing 3)
- SEMA3B (semaphorin 3B)
- DXO (decapping exoribonuclease)
- ENKD1 (enkurin domain containing 1)
- CEP70 (centrosomal protein 70)
- KLHL23 (kelch like family member 23)
- RAB36 (RAB36, member RAS oncogene family)
- NDFIP2 (Nedd4 family interacting protein 2)
- SLC1A3 (solute carrier family 1 member 3)
- MPHOSPH9 (M-phase phosphoprotein 9)
- CHST7 (carbohydrate sulfotransferase 7)
- PPHLN1 (periphilin 1)
- LIN37 (lin-37 DREAM MuvB core complex component)
- ZRANB1 (zinc finger RANBP2-type containing 1)
- RNASEH2C (ribonuclease H2 subunit C)
- TYW2 (tRNA wybutosine-synthesizing protein 2)
- GLUL (glutamate-ammonia ligase)
- FARP2 (FERM, ARH/RhoGEF and pleckstrin domain protein 2)
- CYBRD1 (cytochrome b reductase 1)
- SLC7A6OS (solute carrier family 7 member 6 opposite strand)
- GREB1 (growth regulating estrogen receptor binding 1)
- FANCE (FA complementation group E)
- AZI2 (5-azacytidine induced 2)
- SLF2 (SMC5/6 complex localization factor 2)
- FBXL3 (F-box and leucine rich repeat protein 3)
- RNF220 (ring finger protein 220)
- TYSND1 (trypsin like peroxisomal matrix peptidase 1)
- CARD10 (caspase recruitment domain family member 10)
- ZUP1 (zinc finger containing ubiquitin peptidase 1)
- NIPA2 (NIPA magnesium transporter 2)
- CPEB3 (cytoplasmic polyadenylation element binding protein 3)
- RTL8C (retrotransposon Gag like 8C)
- ZNF335 (zinc finger protein 335)
- ANKRD39 (ankyrin repeat domain 39)
- DDX46 (DEAD-box helicase 46)
- KCTD20 (potassium channel tetramerization domain containing 20)
- LGALSL (galectin like)
- MMGT1 (membrane magnesium transporter 1)
- PPT2 (palmitoyl-protein thioesterase 2)
- ALG13 (ALG13 UDP-N-acetylglucosaminyltransferase subunit)
- SIPA1L2 (signal induced proliferation associated 1 like 2)
- AMD1 (adenosylmethionine decarboxylase 1)
- PLEKHA6 (pleckstrin homology domain containing A6)
- SARAF (store-operated calcium entry associated regulatory factor)
- ENTPD7 (ectonucleoside triphosphate diphosphohydrolase 7)
- FGFR1 (fibroblast growth factor receptor 1)
- LAMA1 (laminin subunit alpha 1)
- GABPB2 (GA binding protein transcription factor subunit beta 2)
- KCTD12 (potassium channel tetramerization domain containing 12)
- FN1 (fibronectin 1)
- GNB5 (G protein subunit beta 5)
- HAL (histidine ammonia-lyase)
- TMEM64 (transmembrane protein 64)
- ZDHHC21 (zDHHC palmitoyltransferase 21)
- ACTL8 (actin like 8)
- CBX7 (chromobox 7)
- PDP2 (pyruvate dehydrogenase phosphatase catalytic subunit 2)
- ZNF557 (zinc finger protein 557)
- CCNE2 (cyclin E2)
- FASTKD3 (FASTK mitochondrial RNA regulator 3)
- MED30 (mediator complex subunit 30)
- FBF1 (Fas binding factor 1)
- MGA (MAX dimerization protein MGA)

Down-regulated or lower (145):
ITGA7, NEB, VPS37C, BLOC1S3, TREX1, VSIG10, DCLRE1B, TSC22D2, SUPT7L, SDHAF4, TTC9C, RAP1B, EPN3, TMEM39A, NEDD8, ARHGEF19, TPM4, MID1IP1, GLRX, SERPINE1, BBS1, MZT2A, LSM11, SEMA3A, ADIRF,
FZR1, AP5S1, FAM193B, ZNF532, CDKN1B, OPA3, RNF126, CALB2, BSDC1, GAS6, OSTF1, RCN1, TLCD3A, KIAA1217, PCDH1, TICAM1, TIMP3, ABHD17C, MPV17, WDR19, NAA80, TAF10, CLDN3, AASDH, CPE,
BAG3, SYCP1, SIDT2, NUCKS1, KLF10, RNF145, TNFAIP3, BPTF, ATG4D, FSTL3, DEPDC7, ANKRD13B, DPY19L2, DCBLD1, MCRIP2, SLC35F2, COL11A1, TBC1D14, GLCCI1, TGFBR3, DPP4, JARID2, IGFBP5, RWDD1, RRAGC,
PSAP, MED8, FAM110C, HYKK, GDF15, SPTA1, H6PD, NR4A2, IKBKG, CD47, FBXL20, DUSP22, LRP1, TSPAN5, MAPDA, ZC3H12A, B9D1, KDELR2, ATP6V1F, PRR36, PPP1R2, PTTG1IP, TACSTD2, CCDC9, FBLIM1,
NDRG1, ZC3H14, FICD, BTBD3, FBXL8, CDC26, SIAH2, NRP1, RNASET2, MED10, CHCHD4, C4BPA, MLXIPL, LTBP3, SLC25A36, STON2, ERO1B, ATP6V0C, ADIPOR1, SNCA, ARHGEF4, VPS37B, KLHDC8B, KPNA5, HMBOX1,
FOSL2, POLR2J, TOB2, DNAJB9, TMEM67, ZBTB45, ICA1, MINDY2, MBOAT1, FTH1, KMT5C, TMSB10, TBC1D9, C7, LMOD1, PPP1R2B, AGTRAP, ALDOC, B3GNT3, MAP4K4
